# LJP009 HT29 24H-KIN001-242-0.12

Organism: Homo sapiens
Source: Enrichr library LINCS L1000 Chem Pert
Set type: genes differentially expressed after treatment with a drug or compound
Resource: https://clue.io/

Up-regulated or higher (39):
- STAT5B (signal transducer and activator of transcription 5B)
- PCLAF (PCNA clamp associated factor)
- CADM1 (cell adhesion molecule 1)
- GAS1 (growth arrest specific 1)
- CYTL1 (cytokine like 1)
- LEF1 (lymphoid enhancer binding factor 1)
- ITM2A (integral membrane protein 2A)
- NRN1 (neuritin 1)
- SOX9 (SRY-box transcription factor 9)
- ZNF91 (zinc finger protein 91)
- CCNE2 (cyclin E2)
- ECI2 (enoyl-CoA delta isomerase 2)
- TFAP2A (transcription factor AP-2 alpha)
- STAB1 (stabilin 1)
- CCL8 (C-C motif chemokine ligand 8)
- KAZN (kazrin, periplakin interacting protein)
- TFF1 (trefoil factor 1)
- PEG3 (paternally expressed 3)
- SPARCL1 (SPARC like 1)
- CDKN1C (cyclin dependent kinase inhibitor 1C)
- CCND2 (cyclin D2)
- SERPINA5 (serpin family A member 5)
- TM9SF3 (transmembrane 9 superfamily member 3)
- COL14A1 (collagen type XIV alpha 1 chain)
- SRPX (sushi repeat containing protein X-linked)
- RHOBTB3 (Rho related BTB domain containing 3)
- NIBAN1 (niban apoptosis regulator 1)
- HBB (hemoglobin subunit beta)
- ANXA6 (annexin A6)
- AZGP1 (alpha-2-glycoprotein 1, zinc-binding)
- PROM1 (prominin 1)
- RNASET2 (ribonuclease T2)
- AGR2 (anterior gradient 2, protein disulphide isomerase family member)
- XIST (X inactive specific transcript)
- SLC39A6 (solute carrier family 39 member 6)
- CSE1L (chromosome segregation 1 like)
- CLU (clusterin)
- CFD (complement factor D)
- SELENOP (selenoprotein P)

Down-regulated or lower (27):
MTSS1, SOCS2, SFTPB, PTPRO, SPINK1, PAPSS2, CSTA, LAMP3, ZNF395, CYP4B1, CD24, CA12, CRELD2, CTSZ, LIMCH1, MAOA, DNMT3A, DNAJB6, PRAME, NOL3, ANOS1, CD52, IPO13, FBP1, GALNT14,
S100A8, RGCC
